# GSK3B KD HUMAN GSE35200 SAMPLE 208

Organism: Homo sapiens
Source: KEA3, kinase perturbations GEO library
Content: genes that change after a single kinase is perturbed (GEO study)

Genes (318):
C11orf58, RBBP4, CKS1B, SRP9, ACP3, SKP1, FEN1, NUP107, ZNF22, RPS18, DEK, LDHA, HNRNPA1, IFITM2, TAX1BP1, DDX5, WDR26, RPL26P36, SCD, SRSF3, CYBA, ILF2, UQCRQ, ATP5MC3, XAGE3,
RPL34P27, XRCC6, PNRC2, RPL9, MCM3, AGPAT5, PTMAP8, H3P16, MTCH2, TUBA1C, NDUFS6, SUB1, ENY2, CYC1, COX7C, PDHB, UCP2, MRPL15, MDH1, IARS1, TOP2B, UBB, NDUFA1, BUB3, ATP5MF,
SSBP1, LOC643287, TUBB, SINHCAF, RPL8, GAPDH, SNRPB, SEC13, AZU1, ENO1, ZFP36L2, ATP6V1G1, POLR2J, NDUFC1, HSPE1, BTBD1, RPS28P4, PCLAF, H4C3, ACADM, MRPL9, COX7A2, NDUFAB1, MYC, ZNF106,
ZNF207, LOC728672, SRSF2, ZMIZ1, BIK, EGR1, PYGL, DBI, MFSD1, EIF4H, OXCT1, H2AZ1, C19orf53, OAT, YWHAB, PARP1, VDAC3, SF3A3, ATP5ME, ANAPC5, PAPOLA, EIF3E, GPX1, UBE2N, HSD17B12,
FLT3, TMX1, GMNN, IDI1, COX5B, DNMT1, PRMT1, MCM2, DYNC1I2, HMGB2, C1QBP, TOP1, STK26, ODC1, EIF3H, SPCS1, LINC00869, TFRC, AK2, MSN, UBE2D3, MRPS16, NUP153, FDPS, KHDC4,
MSMO1, ASF1A, UBE2J1, TMEM230, RAB6C, XBP1, CX3CR1, PTMA, ATP5PO, DUT, DHX15, PNN, SNHG32, RPL7A, IER2, CLNS1A, GSK3B, SRSF10, STAR, PDCD4, TDG, RGS19, PSMA1, ARF1, ANP32E,
LSM6, PSMB1, CXCR4, XRCC5, PYCARD, PSMA2, TMA7, HNRNPU, CEP170, ARPC5, RAB5IF, HNRNPR, H3P6, PTGES3, CCT4, DDX21, SNRPF, CANX, HSP90AB1, UBC, CDK1, YWHAZ, LDHB, PRDX6, CFAP20,
IMPDH2, BEX1, HNRNPA3, BTF3, SSR1, RPL12, RPS26P25, RPS8, MORF4L2, GLUD1, CALM2, LOC730107, APEX1, PPIA, RPL7P52, HMGN2, SEL1L3, PDIA3, SUCLG1, PPP1R14B, MEF2C, MIF, CAPRIN1, TRMT5, GUSBP1,
CDC123, SNRPG, NDUFB8, SNX3, UNG, TFB2M, EIF2S3, SRGN, CCT7, ELAVL1, EIF4A2, TNF, HMGB1, LOC643576, SNRPD2, EIF4B, IRF8, ABCE1, HDAC1, CCT3, BMI1, CCT5, DDX39A, IMP3, SRSF9,
RPL10A, FDFT1, BOLA2, APLP2, NUCLEOLIN, ZFC3H1, RNF138, TMEM14B, EIF2S2, ITGAE, RAD21, ZWINT, SNRNP25, FNTA, DENND10, GSTO1, CTBP2, MCM4, BTG1, RFC4, UQCRC2, ADI1, COX7B, RPL11, POLR2E,
CMTM6, TMEM258, ATP5F1B, UBE2NL, GNA15, UBL5, TPX2, RPS2P53, PLAC8, ARPC3, BAG2, SLIRP, FBL, COX6B1, HSPD1, NHP2, BCLAF1, DLD, CCT8, NDUFB4, TYMS, ATP5PB, RFC3, UGP2, RBMX,
SERF2, NDUFAF4, PFDN6, HNRNPDL, USP1, TRMT112, UBE2E1, SPCS2P4, SNRPE, SARAF, HSPA8, LBR, HNRNPAB, DNAJC9, U2AF1, CYCS, H3-3B, ELOVL5, NME1, MCM6, NUCKS1, RHOA, OAZ1, NUP37, RPS2,
CCNG1, FABP5P2, RAN, RPL30, MCM7, TM9SF2, ISCU, ELOB, HMGN1, LCP1, DDX46, ANXA4, RPS27L, DAD1, TRIM69, PSMA6, DCTN6, PCNA
